Gene set: SDZ-WAG-994
Species: Homo sapiens
Database: Enrichr library LINCS L1000 Chem Pert Consensus Sigs
Set type: genes differentially expressed after treatment with a drug or compound
Resource: https://maayanlab.cloud/sigcom-lincs/#/Download

Up-regulated or higher (247):
F13A1, ADAMTS5, TWIST1, SEMA3C, SRC, TPM4, SERPINB5, RHCG, LMNB1, RBP4, TLR4, TUBB2B, PSMB9, ENAH, CCDC88A, TNFAIP6, EMX2, HBD, PLBD1, SELENOP, CX3CR1, GLS, PNMA8A, TMEM135, RNF125,
TIMM8B, PRRX1, UTP18, EFHD1, LHFPL2, PGAM1, SRP72, COL6A1, CRABP2, GZMB, BPHL, ALDH1A2, THBS3, RNASE1, YME1L1, SULF1, CKS1B, CEACAM6, TSC22D2, AUTS2, TPBG, CD58, FBLN1, STK17A, CCNB1,
COL5A1, MIA, DLST, FXYD2, IL13RA2, MMP7, AEBP1, IL32, GMNN, LAT2, ACTR2, ADAM12, SERPINF1, C1GALT1, COCH, ACAN, CD248, HSPH1, COL6A2, MMP1, EIF4G1, TPD52L1, BMP4, PMP22, SRPX2,
IPO13, GPRC5A, SMC1A, AZGP1, COMP, ENPP2, PENK, EPHB3, TMEM70, PPA1, PSAT1, LUM, PVALB, DKK1, TMEM126B, SNRNP25, RNASE6, PSMC6, CHAC1, LRRC15, HOXB7, ALOX5AP, DAAM2, PITX1, NDNF,
FUT3, EIF2S3, GEM, MAP1A, TUBB2A, SNX7, AREG, LMCD1, SLC1A1, HEPH, SIX2, DHRS9, SLC7A7, MFAP5, TDO2, CLTB, ITGB2, CD83, CILP, MFAP2, BAG2, ACTA1, ELN, PALLD, PTK7,
CNN3, UAP1, VCL, CEACAM5, BUB1B, MFGE8, LOXL1, SPRR3, NME4, THBS2, KRT81, GLIPR1, ANGPT1, PLSCR3, COLEC12, ISLR, CNPY3, LEF1, COL3A1, PELI1, MGP, HOXC6, CRYAB, CTSK, MS4A6A,
DCPS, MEA1, STC2, TRAF5, ATP6V1D, TRIP13, ELP5, DNPH1, CORO1C, STK26, POPDC3, PMM2, IGFBP6, CFAP298, GABRP, CDA, CDC20, CYB5R2, OLFML3, ITGAM, COXFA4L2, CAPZB, CHORDC1, SCRG1, BCL2A1,
CEMIP, GLO1, HACD1, CTSZ, UQCRC2, SMCO4, RRS1, STAT3, PTS, PDGFRA, JMJD6, PPP1R3C, HOXB2, POLR2I, ZNF395, FBN1, GALNT14, KCTD12, MSMO1, DAB2, TNNT1, DCN, ZW10, CEACAM1, ANGPTL2,
PPID, FAP, PFKP, ECM1, SLN, MLF1, MXRA5, IGLL1, PLAAT3, GAS1, CDH11, MDFIC, TRIM38, QRSL1, OAT, CYB5A, MMP3, FABP6, RIPK4, COL11A1, FAR2, STUB1, THY1, NNMT, PCOLCE,
NAA15, CTTN, ACOT7, RAB5C, GUCY1A1, LDHB, MFAP4, EFNA5, MMP10, CALM3, HDDC2, SLC2A5, HSPA8, MAP7, OLFML2B, FXYD5, GUK1, P3H2, GPX7, GCNT3, HPGD, HSP90AA1

Down-regulated or lower (247):
DDX3Y, NPTX2, THAP11, POR, RPS27L, ASXL2, IQGAP2, PHLPP1, CYP4F3, REEP1, RCBTB1, MT1E, FOXE1, TACSTD2, HMGA1, HOMER1, TEX10, PTPRN2, NOTCH2NLA, CDC42EP4, TLK1, ATP2B1, NQO1, GREB1, PGC,
SHROOM2, CYP4B1, ZMIZ1, CACNA2D2, PTEN, HHEX, HOPX, OBSL1, CXADR, TIGAR, ASAP2, MAP4K3, ADH1B, HOMER2, LAMA5, PDCD4, IRF9, BARD1, TYMP, MT1M, PHKA1, HYOU1, IER5, CERS4, FOXF1,
CLU, UST, EPCAM, HLF, FGFR3, F2RL1, PKP2, CTNND2, PGAP1, MLPH, RPS6KA2, KDM5D, TESC, FABP5, STK10, ERLIN2, KCNJ2, SMPDL3A, RPS4Y1, FBXO11, PDE8B, SYBU, GNAI1, TMEM268, MBOAT7,
SLC39A8, C7, DYNLT3, CLDN5, GREM1, MVP, DKK3, NR2F6, AGR2, THBD, XYLT1, CELSR2, GNAQ, ZMYND8, CDK17, TPO, UAP1L1, HK2, PAN2, CDH5, CDH6, SIK1, MT1H, ABCC4, CEBPD,
MECOM, ARHGAP6, TFPI, SLC4A4, ABCA1, TRPM4, EIF1AY, TBC1D9B, CST3, RETREG2, SH3BP4, SLC30A1, ARL8B, RBPMS, MT1HL1, PAX6, IDH1, ITPRID2, ADGRL4, LGR4, ANKRD28, THSD7A, SGK1, FZD5, IFRD2,
GSTM3, ANOS1, ETS2, SUCLG2, AMBP, ANPEP, RBM47, TG, TCIM, INSR, TPRA1, MAN1C1, FCGBP, CPS1, MT1F, NAV2, KLHL23, PRKCI, HAT1, PEG3, FNBP1L, MSMB, CEP350, MT2A, EFNA1,
MATN2, DUSP3, MARCKSL1, GPRC5C, MAN1A2, CTDSP1, DTX4, RFNG, HSD17B6, LIPG, UBQLN2, SORD, TCF21, CD93, ACSL3, F2R, SHTN1, RTN1, ALDH3B2, CD44, GPX1, SERPINA3, TNS3, SLC75A1, BASP1,
GPX2, PIKFYVE, KIF14, DMD, CSGALNACT1, SCG5, ADGRG1, COL4A5, KCTD3, LAP3, KCNJ15, TSPAN4, EDEM1, DHRS2, SLC35A5, FOXN3, SORL1, TGFBR2, LMO2, KANK1, CXCL9, CDS1, NRCAM, TXN, JUP,
ARHGAP29, RGS5, SAT1, ASGR1, VWF, MT1G, DHCR24, SLC23A2, RNF128, TMT1A, TMEM164, FBXL12, UPF3A, GOLGA8A, SLC16A6, MAOA, WWP1, BCAS1, MPZL2, CMTM6, IGF2BP3, SERPINA1, FOS, FRY, TBCD,
LRP4, CAMK2N1, AGTR1, TRIM24, SCAND1, CYBA, CDKN1A, ADCY9, MAST4, INSM1, ADAMDEC1, GALNT6, KDM3A, ATP9A, FZD6, PBX1, RFTN1, PTCH1, SLC7A11, KCNJ16, IRS1, F3
